Organism: Homo sapiens
Source: Harmonizome dataset Tahoe Therapeutics Tahoe 100M Perturbation Atlas
Set type: drug perturbation
Association: gene-drug perturbation associations by differential expression of gene following drug perturbation
Measurement: gene expression by RNA-seq

Increased expression (100):
VIM, FN1, TIMP3, HSPA5, PLOD2, ZNF292, HSP90AB1, DDIT4, GOLGA4, PGK1, GARS1, ERO1A, FAM13A, HSP90B1, HNRNPU, HMGB2, LDHA, RLF, HILPDA, CAVIN1, COL1A2, ATP13A3, BZW1, ARL6IP1, PDIA3,
BRWD3, CDC73, UBA6, SRP54, SPTBN1, YWHAQ, COL6A2, RAB1A, NUP58, CD109, BHLHE40, SEC24A, MXI1, KMT2E, ANXA2, OGT, BIRC6, HELZ, SYNCRIP, YWHAZ, MEF2A, LCORL, FTH1, XPO1, SEPTIN2,
TMEM39A, TOP2A, RAB6A, CTNNB1, ERRFI1, ITGA5, COPA, ELL2, SEC24D, PSMD14, CSDE1, OGA, USP37, RTN4, UBR5, KMT2C, RABGEF1, HNRNPC, ANLN, CEMIP, FAM162A, SEC23A, SRSF11, GFPT1, NAMPT,
RBM39, QKI, WAC, NBAS, HP1BP3, ESYT2, MYO1B, ENO1, ZFC3H1, SNAP25, PGM3, HYOU1, SERINC1, KDM3A, ACBD3, PPP1R15A, CANX, LRRFIP2, RNF24, IQGAP1, RAD21, ABI1, BTAF1, CTDSPL2, MAP2K1

Decreased expression (100):
GAPDH, HLA-B, MT2A, TMSB10, NDRG1, RPL35A, COL1A1, CD44, FTL, SERPINE1, B2M, RPS19, POTEF, RPLP1, CDH13, RPS6, LOC112694756, TIMP1, HLA-A, IFITM3, RPS11, RPL28, MARCKS, NAV1, COL6A1,
RPS21, S100A10, ACTG1, RPL34, IFIH1, PTPRG, EGR1, TGFBI, IGFBP3, CST3, EIF1, RPL31, RPLP2, RPL23, SP100, MAGI2, FHIT, IFI6, PPIB, RPS15, HLA-C, ZBTB38, PKM, UBC, PALM2AKAP2,
ATP5F1E, RPS25, IL1B, RPS8, NRP1, HDAC9, TMEM158, CDCP1, TIMP2, RPL11, FRMD4A, KIAA1217, RPS23, IER3, EIF2AK2, RPL8, ARL4C, FOSL1, HSP90AA1, OAZ1, SH3BGRL3, PPDPF, LGALS1, RPL37A, RPS13,
ITPR1, RPS29, IFI44L, MT1X, EXOC4, TAPBP, RPL9, N4BP2L2, RPS10, DEK, IMMP2L, TPT1, GLIS3, PABPC1, SPARC, SMAD3, HMGA1, PARP14, LOC102724023, SAMHD1, PLSCR1, RPL30, RPS17, EIF4G3, ADAM12

Set: Canagliflozin (hemihydrate)_RPMI-7951
Canagliflozin (hemihydrate) perturbation in RPMI-7951 cell line (Tahoe Therapeutics)
